# CPC011 VCAP 24H-cefpodoxime proxetil-10.0

Organism: Homo sapiens
Source: Enrichr library LINCS L1000 Chem Pert
Set type: genes differentially expressed after treatment with a drug or compound
Resource: https://clue.io/

Up-regulated or higher (12):
- ADAT1 (adenosine deaminase tRNA specific 1)
- APBA1 (amyloid beta precursor protein binding family A member 1)
- ASGR2 (asialoglycoprotein receptor 2)
- BMP10 (bone morphogenetic protein 10)
- BNIP3 (BCL2 interacting protein 3)
- C1orf35 (chromosome 1 open reading frame 35)
- CLDN15 (claudin 15)
- FGA (fibrinogen alpha chain)
- GABRP (gamma-aminobutyric acid type A receptor subunit pi)
- GREM2 (gremlin 2, DAN family BMP antagonist)
- HNRNPH2 (heterogeneous nuclear ribonucleoprotein H2)
- VIPAS39 (VPS33B interacting protein, apical-basolateral polarity regulator, spe-39 homolog)

Down-regulated or lower (14):
- RASGRF1 (Ras protein specific guanine nucleotide releasing factor 1)
- CDC14A (cell division cycle 14A)
- PTPRC (protein tyrosine phosphatase receptor type C)
- LHCGR (luteinizing hormone/choriogonadotropin receptor)
- CASP10 (caspase 10)
- OGT (O-linked N-acetylglucosamine (GlcNAc) transferase)
- HMOX1 (heme oxygenase 1)
- PGRMC1 (progesterone receptor membrane component 1)
- ATP6V0A1 (ATPase H+ transporting V0 subunit a1)
- APLNR (apelin receptor)
- FEZ2 (fasciculation and elongation protein zeta 2)
- IL6ST (interleukin 6 cytokine family signal transducer)
- SMARCA4 (SWI/SNF related BAF chromatin remodeling complex subunit ATPase 4)
- NAV2 (neuron navigator 2)
